Gene set: GSE138001_0_v_4_rorb_mouse
Species: Mus musculus (genes given as human orthologs)
Database: Harmonizome dataset RummaGEO Gene Perturbation Signatures
Description: p7 ctl rnaseq one copy gfp knocked rorb locus collected l4 s1 heterozygous mice vs p7 ko rnaseq two copies gfp knocked rorb locus create full collected l4 s1 homozygous mice (RummaGEO, )
Study: GSE138001
Link: https://rummageo.com/term-search?q=GSE138001
Set type: gene perturbation
Association: gene-gene perturbation associations by differential expression of genes across RNA-seq samples from NCBI GEO
Measurement: gene expression by RNA-seq

Increased expression (493):
LTBP1, EFR3A, VAT1L, TCF12, PTAFR, CDK8, ITPRID1, RPF1, PMAIP1, ARL13B, ST8SIA2, L3MBTL3, CCR9, WASF3, B3GAT2, TNMD, GLP2R, MFAP3L, TRMT13, CXCL12, RSPH14, SCUBE1, TENT5A, HRH1, TUNAR,
TDRD5, R3HDM2, DKK3, GIPC2, ST3GAL1, IFNGR1, DUSP6, PDE1A, VAMP1, FOXG1, CA12, IL1RAP, BAIAP2L1, GCNT4, ARHGAP29, SPACA6, ACSL6, CCHCR1, TMCC1, FAM241A, CWH43, RGS9BP, CDH20, CLSTN2, SLC24A2,
CPLX2, TSPAN2, CHRM3, CHRNA3, SLC67A2, TEKTIP1, BCAM, GABRG2, ITGB3, METTL4, SBF2, P2RX2, NPR3, PERP, PTER, ARHGAP40, TMTC2, TNR, VXN, LYRM7, SPARCL1, MAN2A1, TINAGL1, INPP5F, EPB41L3,
DOCK5, FOXP1, FGFR2, SPATA13, RIT2, EMILIN1, PLD5, ZNF804A, CLVS1, OLFML2A, TTC6, THEMIS, EOGT, LRRC1, BTBD8, C1orf162, VOPP1, HIF3A, LYPD6B, DGKG, ST7, HAS3, UTS2B, STXBP6, SFMBT2,
DIRAS2, MS4A5, TTC23, ITM2A, DLG1, CDKN1C, SGCE, BACE2, PRRX1, FBXW10, FRMD6, CTNNA3, IL1RAPL1, SCN4B, FAP, HS3ST5, RABGAP1L, GLIPR1L2, MKX, LDLRAD2, KLHL32, NFXL1, TPBG, TRPS1, VCAN,
TIMP3, TMEM44, GRIK2, CLDN1, EXD2, MACIR, OR51E2, REM2, USP40, PCDH10, GALNT1, TK1, MAK, THSD4, LRATD1, PEG10, IQGAP1, ANAPC10, LRRTM3, PCLAF, CNDP1, ZNF182, ARHGAP31, XDH, TRPC4,
ARHGAP18, RUNX2, SELPLG, POSTN, HPF1, MAPRE2, PCSK2, CSGALNACT1, SMYD3, EHBP1, HS2ST1, FAM81A, SLTM, THBS3, PROS1, CACNB2, PCDH9, SMPDL3A, ELAVL2, NT5C2, CA10, PLAT, GNB4, RGS6, C11orf87,
SPSB1, NEB, FAM227A, ANKS1B, NOX4, MPP7, REXO5, SYTL2, DLGAP1, RAB3C, TICRR, CSMD3, SOX5, LMO4, LYPD6, ABI3BP, ABAT, RAPGEF5, PTGER3, SPATS1, ARAP2, STARD9, GJA8, HACD4, TMEM196,
PRR16, PLAGL1, APH1B, OCIAD2, AGGF1, SSTR1, QPCT, DRD1, DTX4, MYO1B, GAPDHS, EFNB2, OSTN, BICC1, CNN1, PLXNA2, STX19, NRCAM, CACNA2D4, RXFP1, ELMO1, PTCH1, ANXA3, SLC16A8, SEMA6D,
C13orf42, DPY19L1, USP29, ITGB8, EPHB1, RNF169, FAM135A, ZNF521, ANKRD16, LAYN, PTPRM, PRKCQ, NAB1, SYN3, MYC, SLCO4C1, PAG1, SFSWAP, SRPK1, LRATD2, SORCS3, OLFML2B, TAF3, GABRA3, JPH1,
OR10S1, COL6A3, FSTL1, KLHL1, DIPK2A, SLCO5A1, SNTB2, TMEM132B, RAPGEF6, ESRRG, HCCS, P3H2, PARP8, CHSY3, RAI14, RGS9, CNTN6, CLVS2, TRIL, TLL1, PLCE1, CDH11, TMEM132D, GABRG1, GPR68,
PHLDB2, TMEM150B, PTPRK, MYO7A, F2R, SLC26A3, SRRM1, FKBP5, LDB2, TMEM72, NPNT, USH2A, GLIS3, MCMDC2, BMPR1B, NXPH2, LIPT2-AS1, SOAT1, SLC13A5, JAG1, CD274, ADAMTS1, RALGAPA2, FAT1, IL1RAPL2,
FILIP1, RPRM, TBC1D8B, TTN, MPG, C6, SHISAL1, BDNF, ZSWIM6, KLHL13, FOXO1, IQCJ, AKAP5, DPPA5, GRK5, VCF2, GFM2, B3GALT2, ADAMTS3, PLEKHH1, PALM2AKAP2, NPFFR2, ALCAM, B2M, PTPRT,
ALDH1L2, ZFHX4, WLS, TEC, CCDC50, HEY2, GABRA2, NWD2, RGS4, PTPRE, SDK2, GABRA5, ADCYAP1, FZD6, NSMAF, KLHL33, CD47, ARHGAP20, ZBTB16, ADPGK, STRIP2, G2E3, GOLGA4, ENC1, NLRC3,
GPR82, SV2C, FMO1, ARPP21, GGACT, GPR174, LRP1B, CD44, COL6A6, CEP70, NEMP2, ROBO1, FUS, SERPINE2, ATP2C1, HIBADH, BTG4, RANBP3L, WIPF3, SLC9A2, ADRA2B, PCSK1, MBNL1, UNC80, SLITRK5,
KRT26, NLK, DNAH14, ST8SIA4, EPN3, PDE1C, C1QL3, GRM8, NEURL3, ADAMTS2, L3HYPDH, EFCAB3, ITPRID2, ACMSD, KIAA1217, WNT5A, AMIGO2, MYL3, EREG, UTRN, DNAH9, LANCL3, KHDRBS2, HNRNPH3, GPR21,
MBP, FCHO2, APOBEC4, MGAT4C, TMEM267, EIF2AK2, BCL2, LRRTM2, USP25, ABCA1, NIN, CFAP46, ADAM10, CDH7, MLLT3, DHRS7, PCDH17, HLTF, STC1, IGSF10, PARM1, CAPRIN2, MCC, DRAXIN, CHRM2,
ZCWPW2, PLEKHA7, EMX2, NETO2, NOS1, ETFDH, DDI2, TGIF1, THBD, PRKAR2A, DTNA, FANCD2, IGFBP5, CTTNBP2, ENPP2, CDH24, SLCO3A1, EVI2A, RUNX1T1, ODF2L, GLRA3, SCG2, TACR1, TEX9, PPP1R36,
OR52H1, CACNG3, FLRT3, EEF2K, CD24, LRRC4C, RNF152, ARHGEF40, SIM1, MAGI3, RPH3A, SLC30A10, ADAMTS18, TFCP2, SLC6A20, MARCHF3, ADGRL3, SVEP1, AKAP19, LGI1, KCNE4, USP3, ANO4, NUDT4, NADK2,
MNS1, NUP93, ISLR2, FAT4, YEATS2, BCL11A, PFKP, GSAP, LMO3, BMPER, C1orf115, BMAL2, DUOX2, GBE1, MMP17, GUCY1A1, E2F7, LIX1

Decreased expression (725):
ABCA7, ABCC8, ABCC9, ABCD2, ABCG2, ABHD5, ABHD6, ABTB2, ACOT13, ACTR1B, ACTR2, ACYP1, ADAM9, ADAMTSL1, ADAMTSL3, ADCY1, ADCY2, ADCY5, ADD3, ADGRA2, ADGRF5, ADI1, ADORA1, AFAP1, AHNAK,
AJAP1, AKAP12, AKNA, AMACR, AMOT, ANKRD23, ANKRD33B, ANKRD6, ANO3, ANP32E, ANTXR2, API5, APP, AQP11, AQP5, ARHGAP21, ARHGAP26, ARHGEF26, ARHGEF7, ARID1B, ARID5B, ARL8A, ARL8B, ASCL1, ASIC2,
ATP1B2, ATP2B4, ATP6V1A, ATP6V1G1, ATXN7L3B, AVPR1A, B3GAT1, B3GLCT, B4GALT6, BARX2, BCL7C, BEAN1, BHLHE40, BLTP3B, BMAL1, BMP6, BNIP3, BNIP3L, BRD9, BTBD1, BTBD3, BTG1, C11orf24, C12orf75, C19orf12,
C21orf91, C2orf81, C3orf70, C6orf62, C8orf34, CA4, CABLES2, CACHD1, CACNA1I, CACNA2D3, CADM1, CADM3, CALB1, CALB2, CALN1, CAMK2A, CAMK2G, CAMK2N1, CANX, CAPN2, CAPZA2, CASKIN2, CASP9, CAV1, CBLN2,
CCDC136, CCDC3, CCKBR, CCN4, CCND2, CCNG1, CCNYL1, CDH13, CDH2, CDH4, CDK18, CDK2AP2, CDKN1A, CDKN1B, CDS2, CENPX, CEP135, CEP15, CFAP90, CFLAR, CHGB, CHST11, CITED1, CKAP5, CLEC16A,
CLTC, CNIH3, CNTN5, CNTNAP5, COBL, COCH, COL11A1, COL23A1, COL26A1, COL4A4, COPS3, CPD, CPNE8, CPPED1, CPSF2, CPT1A, CRACD, CREG2, CRY1, CSE1L, CSMD1, CTNNA1, CTNND2, CTR9, CTSL,
CUTA, CUX2, CYB5A, CYCS, CYFIP1, CYP7B1, CYRIA, DAB1, DAB2, DAPK2, DBP, DCAF7, DCBLD2, DCHS2, DCK, DENR, DHX29, DIO2, DKK4, DKKL1, DLC1, DNAH5, DNAJC5, DNER, DOK4,
DPF3, DPM3, DPP6, DPYSL3, DRD3, DSC3, DSTN, DUSP14, DUSP3, DUT, DYNLL2, EGFL6, EIF4G2, ELK4, ELMOD1, ELOVL6, ENTPD5, ENTREP1, EP400, EPHA7, EPHA8, EPS8, ERG, ERLIN1, ETF1,
ETS2, EXOC3, EXOC8, EXPH5, EXTL3, FADS2, FAM117B, FAM163B, FAM217B, FAM78A, FBN2, FBXO28, FBXW7, FERMT2, FHL2, FHL3, FMN1, FMOD, FN1, FOXK2, FOXO3, FRMPD3, FRY, FSBP, FTH1,
FYN, FZD4, FZD8, GABRG3, GALNT17, GALNT3, GAS1, GATAD1, GCNT2, GFRA1, GFRA2, GHITM, GHRL, GLCCI1, GNA12, GNAI1, GNL3L, GOT1, GPAM, GPC4, GPC5, GPCPD1, GPD2, GPR12, GPR158,
GPR6, GPR88, GPT2, GREM1, GREM2, GRIP1, GRM3, GRM4, GTF2E2, H2AC25, HASPIN, HBEGF, HERC1, HERC3, HEY1, HLF, HPCAL4, HPRT1, HRH3, HS3ST1, HS3ST4, HSD17B12, HSD17B13, HSPG2, HTR1B,
HTR1F, HTR7, IDO1, IFI27L2, IFT172, IGF2BP1, IKZF2, IL12A, ILDR2, INHBA, INPP4A, INPP5A, INPP5K, INSYN2A, INSYN2B, IPCEF1, IPO9, IQSEC1, IRF2BP2, ISM1, ISOC1, ITGB4, ITM2B, ITPR1, ITPR3,
JAK1, JAKMIP1, JCAD, JUN, KALRN, KCNAB1, KCNB1, KCNC2, KCND2, KCND3, KCNIP2, KCNIP4, KCNJ10, KCNJ11, KCNJ2, KCNJ6, KCNJ9, KCNK1, KCNK2, KCNU1, KCTD1, KCTD16, KCTD8, KIAA1549L, KIAA1671,
KIF13B, KIF26B, KIRREL3, KITLG, KLF13, KLF3, KLF9, KLHDC8A, KLHL3, KLHL41, KPNA1, KRABD3, LAMA3, LAMB1, LAMP1, LAMP2, LCP1, LDLRAD4, LEFTY2, LGALSL, LHFPL2, LHFPL3, LMO1, LMO7, LONRF1,
LPO, LRFN5, LRP11, LRP5, LRRC23, LRRC3B, LRRC8B, LRRK2, LTBR, LTN1, LURAP1L, LUZP1, LUZP2, LYPLA1, LYVE1, MADD, MAL2, MAMLD1, MAN1A1, MAN2A2, MAP2K1, MAP3K20, MAP7, MAP7D2, MAP9,
MAPK10, MAPK4, MARCHF1, MAS1, MASP1, MATN4, MBD4, MEGF10, MFF, MFSD2A, MGAT5, MINAR1, MLLT6, MMACHC, MRE11, MRPL17, MSRB3, MTCH2, MTHFD2, MTURN, MTUS2, MUC15, MYH7B, MYH9, MYO18B,
MYO5A, MYO6, MYRFL, MYRIP, N4BP2, NACC2, NALF2, NANS, NAPEPLD, NCEH1, NCKAP1, NECTIN3, NEDD4, NEDD9, NEGR1, NEK6, NELL1, NELL2, NHSL1, NIBAN1, NKD1, NMNAT2, NMT2, NNMT, NOL4,
NOL9, NPAS2, NPTXR, NPY1R, NR1D1, NR2F1, NREP, NRIP1, NRP2, NRROS, NRSN1, NSF, NT5DC3, NTN4, NTRK2, NUAK1, NUMB, NUTF2, NXPH4, OBSCN, OLFM1, OLFM3, OSBPL1A, OTUD6B, OXCT1,
PABPC4L, PAFAH1B1, PAMR1, PAQR8, PAQR9, PARVA, PCDH19, PCDH20, PCDHAC2, PCYT1B, PDE2A, PDE5A, PDK3, PDZD2, PER2, PEX5L, PFN2, PHF6, PHKA1, PHLDA1, PIK3CG, PIK3R1, PITPNA, PITPNM3, PLAAT1,
PLB1, PLEKHG1, PLK2, PLPPR1, PLXNC1, PLXND1, PMP22, PPARG, PPFIA2, PPFIBP2, PPM1H, PPM1M, PPP1R14C, PPP1R16B, PPP1R3A, PPP1R7, PPP3CA, PPT1, PRDM8, PRKCA, PRKCD, PRKG1, PRMT8, PRNP, PRPS2,
PRUNE2, PSPH, PTCHD1, PTGDR, PTGFRN, PTK2, PTPN11, PTPN13, PTPRA, PTPRO, PTPRR, PWWP3B, PXDC1, PXDN, RAB31, RAB3D, RAB6B, RAB7A, RAG1, RAMP1, RAP1GDS1, RASA4, RASD2, RASGRF2, RASGRP1,
RAVER2, RBFOX1, RBM43, RFC1, RGS10, RGS13, RGS3, RGS7BP, RHOBTB2, RIMKLA, RIPOR2, RMI1, RNASE4, RNF115, RNF144B, RNF145, RNF24, ROBO3, RORA, RORB, RPA1, RPL15, RPS6KA2, RSPH1, RSPO1,
RSPO2, RTN4RL1, RYR3, S100A10, SCG5, SCNN1A, SEC11C, SENP2, SEPTIN4, SERINC3, SERTM2, SESN1, SETD7, SFXN1, SH3BP4, SH3BP5, SH3D19, SHC4, SHISA3, SHISA6, SHISA9, SIAH3, SIRPA, SLA, SLC12A5,
SLC12A6, SLC16A2, SLC18A2, SLC1A2, SLC1A4, SLC23A2, SLC24A3, SLC26A1, SLC2A13, SLC35E2B, SLC35F4, SLC39A10, SLC43A2, SLC45A4, SLC49A4, SLC60A1, SLC6A11, SLC6A7, SLITRK3, SMAD9, SMARCA2, SMC4, SMIM43, SNAP91, SNN,
SNTG2, SNX12, SOCS2, SORCS1, SORT1, SPARC, SPATS2L, SPON1, SPRED2, SPRN, SPTBN1, SRXN1, ST13, ST3GAL4, ST3GAL5, ST6GAL2, STARD7, STIM1, STK32C, STK4, STOX1, STRAP, STT3B, SUCLG2, SUGT1,
SUSD5, SUSD6, SV2B, SYPL2, SYT13, TACC1, TACR3, TAFA1, TAFA2, TARS3, TBC1D1, TCEA1, TCF19, TEAD1, TEAD4, TEFM, TENM1, TENM4, TET3, TGFA, TGFBR3, TGM3, THSD7A, TIAM1, TIMP2,
TM9SF2, TMCC3, TMEM131, TMEM132E, TMEM178A, TMEM181, TMEM184C, TMEM200A, TMEM229A, TMEM232, TMEM237, TMEM254, TMEM255A, TMEM268, TMEM38A, TMEM47, TMEM50B, TMEM63C, TMEM9B, TNC, TNFRSF19, TOLLIP, TOMM34, TOR1A, TOX3,
TPGS2, TPPP, TPRA1, TRAK2, TRIB2, TRIM24, TRIM37, TRMT9B, TRPA1, TRPC3, TRPC5, TRPC6, TSHZ1, TSPAN11, TSPAN14, TTC21A, TTC7B, TTL, TTPAL, TUB, TUBA8, UBR7, UNC13C, UNC5D, USP2,
VPS36, WDR5B, WDR7, WFS1, WHRN, WNT7B, WNT9A, XIRP2, XPOT, XPR1, YPEL2, ZBTB20, ZC3H11A, ZCCHC2, ZDHHC13, ZDHHC14, ZDHHC2, ZMAT4, ZNF281, ZNF365, ZNF385B, ZNF467, ZNF827, ZNRF3, ZSWIM5
